anisomycin
Homo sapiens, Harmonizome dataset LINCS L1000 CMAP Chemical Perturbation Consensus Signatures

Set type: small molecule perturbation
Association: gene-small molecule associations by differential expression of gene following small molecule perturbation
Measurement: gene expression by L1000 assay

Increased expression (32):
JUN TIPARP GADD45B EGR1 NFKBIA FOS PTBP2 RELB ATF3 ARID4B H2BC11 JUNB YTHDC1 CLK4 H1-2 H2AC6 HES1 H2BC12 ZNF274 RSRC2 YJU2B PPP1R15A THUMPD2 MCM2 WDR33
TNFRSF12A MAFF TSC22D2 BRD2 DUSP8 UIMC1 ZBTB43

Decreased expression (5):
HSPA8 ENTREP3 NAGA EIF4EBP1 SKP2
